Organism: Homo sapiens
Source: Harmonizome dataset LINCS L1000 CMAP Signatures of Differentially Expressed Genes for Small Molecules
Set type: small molecule perturbation
Association: gene-small molecule associations by differential expression of gene following small molecule perturbation
Measurement: gene expression by L1000 assay

Increased expression (143):
1060P11.3, ABCA1, ADM, ALAS2, AREG, ARL4C, ATF3, ATP1B1, BACH2, BLNK, CA1, CADM1, CAV1, CCL4, CDC25A, CDKN1A, CEMIP2, CHGB, CHI3L1, CITED2, CLC, CPA3, CSRP2, CTSL, CXCL9,
DDIT4, DEFA5, DHRS2, DLX2, DNAJB1, DNAJB9, DUSP1, DUSP5, ECM1, EDNRB, EGR1, ELANE, ENC1, EPAS1, FN1, FOS, FOSB, FOSL1, GABARAPL1, GADD45A, GADD45B, GAGE3, GATA6, GCLC, GEM,
GPNMB, H2BC12, H2BC4, H2BC8, HBB, HBD, HECA, HEPH, HERPUD1, HLA-B, HLA-C, HMOX1, HSD17B6, HSPA1A, HSPA6, ID2, ID4, IER5, IFRD1, IGFBP7, IGHM, IGL, IGLL3P, IRF8, JCHAIN,
JMJD6, JUN, KCTD5, KDM3A, KLF4, KLRB1, LBH, LCK, LCN2, LEF1, LGMN, MAFF, MAN2A1, MAP1LC3B, MEIS2, MICAL2, MIR22HG, MPO, MS4A3, MT1X, MYBL1, NCAM1, NEU1, NFIL3, NPIPB3,
NPTX2, NR0B1, NR4A2, NR4A3, NT5E, NXF1, ODC1, PEA15, PEG10, PERP, PHLDA1, PHLDA2, PLAUR, PPP1R10, PPP1R15A, RGCC, RGS16, RIOK3, SAT1, SELENOP, SERPINA1, SERPINI1, SFTPC, SLC2A3, SLC6A8,
SPAG9, SQSTM1, STC1, TBX3, TGFBI, TIPARP, TMEM158, TRIB1, TSPYL2, TUBB2A, TUFT1, TXNL4B, WT1, XCL1, XIST, YPEL5, ZFAND5, ZNF91

Decreased expression (103):
ABLIM1, ACACB, ACKR3, ANP32A, ANXA7, ARL6IP5, ARMCX6, ARPC5, ATF1, B3GNT1, BDH1, BTBD3, CA12, CAPZA2, CBX3, CCNA2, CCND1, CD58, CDC42, CDK4, CDK6, CENPA, CGRRF1, CNOT7, COMMD8,
COX11, CYB561, DLD, EAPP, EFEMP1, EIF1AY, ERBB3, ESR1, FKBP3, GALNT6, GALNT7, GATA3, GEMIN2, GLOD4, HAUS4, HOXC6, IFI44, IGF1R, IMP3, ITGAE, KIF20A, KRT7, LSM5, LSM6, LY6E,
LYPLA1, MAD2L1, MARCKS, MED28, MINDY1, MREG, MRPL12, MRPL15, MRPS11, MRPS33, MTCH2, MTUS1, MUC4, MX2, MYCBP, NFIB, NHERF1, NIPSNAP2, NPY, NR2F2, NRIP1, OXA1L, OXLD1, PBK, POLE2,
POP4, PPA2, PPCS, PROM1, PRORP, PRR7, PRSS23, PXMP2, RBM47, RCN2, RETREG1, RFC5, RPS4Y1, SDHC, SELENOW, SERPINB6, SKIC8, SLC39A6, STAMBP, STOML2, TBC1D9, TIMM9, TMPO, TSPYL5, UBE2E1,
UQCR10, XBP1, ZNF185

Set: BRD-K09854848_-666_MCF7_24.0_h_10.0_um
